Gene list: Piclamilast-17 mg/kg in CMC-Rat-Liver-3d
Species: Rattus norvegicus
Database: Enrichr library DrugMatrix
Set type: genes differentially expressed in rat or human cells and tissues after a compound
Resource: https://ntp.niehs.nih.gov/drugmatrix/

Up-regulated or higher (277):
A2m Aadat Abcb11 Abhd17c Abhd2 Acox1 Acsl4 Acta2 Adh1c Adi1 Agt Akap4 Akr1d1 Alb Aldh6a1 Ap1ar Ap2m1 Apcs Apoa2 Apoa5 Arf4 Arg1 Arl8b Asgr2 Atad1
Tat Atp1b1 Atp5f1c Atp5mc2 Atp6ap2 Avpr1a Bach1 Btg2 Bzw1 C17h6orf62-ps1 C1qbp C2 C3 C4bpa C4bpb C5l1 C9 Ca3 Calm2 Canx Cavin3 Ccdc47 Cd302 Cd53 Cdc50a
Cdh1 Cdv3l1 Cfi Cisd1 Cltc Clu Coa5 Cp Cpt1a Crot Csad Cstb Ctsh Ctsl Cul3 Cxcl1 Cyb5a Cycs Cyp1a2 Cyp2a2 Cyp2c22 Cyp2c6 Cyp3a18 Cyp51 Cyp7a1
Ddx1 Decr1 Degs1 Dgat2 Dhrs1 Dio1 Dnaja2 Dnajc3 Dnase1l3 Uox Dsp Dstn Ece1 Echs1 Eef1b2 Lbp Eif2s1 Eif2s2 Eif3g Eif4a1 Eif5 Emc3 Enpp2 Ephx1 Ets2
F10 F5 Fabp7 Fam120a Fbxw11 Fetub Fgb Fh Fmo5 Fndc3b G3bp2 Gadd45a Gc Gdf15 Gdi2 Gk Gldc Gsta2 Haao Hdip1 Hmga2 Hmgcr Hmgn1 Hmox1 Hp
Hprt1 Hsd17b2 Htra1 Icam1 Id2 Isyna1 Itgb1 Itih3 Ivns1abp Jade1 Jagn1 Kat2b Lamp2 Lcn2 Lmbrd1 LOC366772 Lurap1l Lyplal1 Masp1 Mat1a Mat2b Mfsd2a Minpp1 Msmo1 Mtarc2
Mtch2 Mtss1 Myadm Myh9 Ndufb11 Nedd4 Nherf1 Nipsnap3a Nlrp6 Npm1 Nqo1 Nr0b2 Nsdhl Nsun2 Nudt4 Numb Nupr1 Orm1 Osbpl9 Pabir1 Palm2akap2 Papolb Pcbp1 Pcolce Pdia5
Pdlim1 Pemt Pigr Pigu Pkp2 Plrg1 Pnpla2 Ppfibp1 Ppp2ca Prkar2a Prkd3 Proc Pts Pttg1ip Pxmp4 Rab11a Rad23b Rapgef4 Rbm39 Rbm8a Rcl1 Rdh16 Reln Retreg1 RGD1561181
Rhoa Rmnd5a Rnase4 Rnf10 Rpl10a Rpl29 Rpl39 Rps15 Rps20 Rps3a Rps6 Rps8 Rraga Sar1b Sc5d Scarb1 Sdc2 Sds Sec11a Sec22b Secisbp2l Selenoi Sephs2 Serpina10 Serpina3n
Serpind1 Serping1 Slc27a2 Slc2a2 Slc38a2 Slc38a3 Slc40a1 Slco1a1 Slco2b1 Snw1 Snx5 Sorbs1 Sparc Srd5a1 Srd5a2 Srsf11 Ssr3 Stard7 Stat3 Stmp1 Dst Sumo3 Sypl1 Tacr1 Tcp1
Tm4sf4 Tmed10 Tmed2 Tmed9 Tmem176a Tnfrsf1a Tpt1 Trappc13 Tspan12 Uba2 Ube2b Ube2g2 Ufsp2 Ugp2 UGT1A6 Unc5a Uqcrh Uso1 Usp14 Usp33 Vdac2 Vmp1 Vtn Wbp2 Ywhag
Zc3h15-ps3 Zeb1

Down-regulated or lower (323):
Banf1 Pdia3 Arap1 Rpl12 Ccnl1 Ankrd13c Ghdc Rcbtb2 Tsc22d1 Hrg Akr1c14 Inmt Faap24 Macroh2a1 Bckdhb Ndufs7 Mxd4 Pfdn5 Rack1 Klf15 Ftcd Stmn1 Rps19 Sigmar1 Nedd8
Sult1a1 Serp1 Agpat2 Tmem134 Ctdsp1 Pccb Ciapin1 Tmpo Tbca Xpc Rpsa R3hdm2 Fasn Hsd3b7 Cdc42 Cela1 Fahd2a Slc22a1 Tmem183a Pbld1 Pgrmc1 Helz2 Creg1 Cops6 Isca2
Mrps5 Mrps7 Tmbim6 Pacc1 Gchfr Hikeshi Cbs Nptxr Nit2 Slc25a30 Fbp1 Gls2 Prdx4 Dlc1 Exosc4 Rps10 Lamtor4 Map2k5 Cth Mmp2 Atp5f1d Ldhal1 Sptbn1 Gjb1 Phlda3
Smad5 Lipc Nme3 Rbp1 Pmvk Tsku Rnls Rarres2 CES5 Enpp3 Adhfe1 St3gal6 Cox7b LOC120101643 Acaa1b Fth1 Gclc Anapc11 Rnf130 Mgmt Kcna2 Mpnd Abat Churc1 Slc46a1
Mrpl15 Nfe2l2 Spp2 Glod5 Sdhd Comt Dhrs3 Mrpl52 Tmt1a Suclg1 Ces1c Aifm1 Gbe1 Nrep Hibadh Oaf Mbl1 Tmem205 Gpn1 Stard10 Park7 Otc Serpina3m Pnp Oplah
Glul Hspa5 Pnrc1 Atp5po Mpc1 Mvk HSD3B Tubb4b Gckr Egfr Hao2 Popdc2 Arhgef19 Acaa2 G0s2 Pkdcc Gars1 Gamt Ppif G6pc1 Shmt2 Nr1h4 C18h18orf32 Atp5mc3 Plg
Amfr Znrf1 Macrod1 Ehd1 Mpst Pon2 Perp SULT1C1 Insig2 Hspe1 Pecr Prodh2 Mgst1 Acly Akt2 Oas1k Maob Ranbp1 Ivd Lage3 Lcat Tmem150a Kank1 Ssna1 Pgrmc2
Rnaset2 Pklr Tmem223 Carhsp1 Pex5 Sod1 Tmem14c Eef2 Rpl32 Pon1 LOC679725 Acsl1 Cebpa C1qa Ndufv2 Chchd3 Sert1 Amacr Irf2bpl Nr1h3 Mcee Gclm Mrfap1 Dapk1 Aldh3a2
Gabarap Acy1 Mal2 Cyp4f6 Pck1 Dab2ip Atp5mc1 Selenop Tmem256 Ethe1 Abcc6 Mst1 Puf60 Tram1 Mccc1 Atp5f1a Sult2a1 Mif Samm50 Dram2 Vkorc1 Sccpdh Gck Dpys Ei24
Plpp3 Raly Apoa1 Bkgd Echdc2 Adtrp Fads1 Ahcy Apoe LOC120102456 Prph Osgin1 Dcxr Depp1 Mtarc1 Psmb7 Hsd17b10 RGD1564906 Lamtor2 Cope Gstm1 Gsta3 Txndc15 Bmal1 Cyp2c11 C5h1orf50
Gnmt Acss2 Txn1 Calm3 Mrpl28 Rida Stac3 Tst Psmb3 Nme2 Ehhadh Usp18 Cox7a2l Furin Mrps33 Gstt3 Retsat Selenbp1 Sult1e1 Ndfip1 Ndufb5 Pyroxd2 Upb1 Ndufb8 Rab5if
RGD1565157 Bmp1 Ibsp Cops9 Pgk1 Hacl1 Tmem53 Fabp1 Ndufb10 Baat Ppa1 Fmo1 Ttn Kynu Septin9 Tfam Ephx2 Vdac3 Snrnp25 Ldha Adora3 Usp5 Cox5a Acadm Sdhb
Serpina3c Apoc1 Gadd45gip1 Nlgn2 Crym Cyp3a9 Rdh7 Enpep Csrp1 Cyp3a23-3a1 Hnrnpm Selenof Rpl23 Prodh1 Psmd2 Cyp2e1 Adipor2 Rpl6 Selenow Ces1e Cideb Esd
